Itraconazole-30 mg/kg in Corn Oil-Rat-Liver-3d
Rattus norvegicus, Enrichr library DrugMatrix

Set type: genes differentially expressed in rat or human cells and tissues after a compound
Resource: https://ntp.niehs.nih.gov/drugmatrix/

Up-regulated or higher (288):
Rexo4, Pold4, Prkd3, Bpnt1, Kdelr2, Vmp1, Ak3, Spp2, Nme2, Nfib, Rrp7a, Serpina3n, Perp, Pmpca, C2, Akt1, Sult1a1, Hrg, Ltap1, Pacc1, C3, Churc1, Rpl23, Dnajb9, Cox7b,
Selenop, Adhfe1, Cstb, HSD3B, Slco2b1, Rps8, Prdx4, Ubl3, C17h6orf62-ps1, Pxmp2, Sdf4, Ifngr1, Gnmt, Snrpel1, Rab29, Thada, Ghdc, Vps51, Rnf130, P4hb, Nudt4, Timm8a1, Ddx24, Hspe1, Mrpl41,
Rdh16, Pbld1, Ctsf, Klf9, Ankrd13c, Asgr1, Scp2, Esd, Slc38a2, Rnase4, Txn1, Chchd3, Ndufa5, Zfand6, Timm21, Ppcs, Sub1, Fbxw5, Srd5a1, Plau, Lamp2, Pgrmc1, Asic3, Cyp51, Cfi,
Ndufa3, Mrps5, Adtrp, Rps20, Trnt1, Magt1, Havcr1, Sult1e1, Btf3, Tgoln2, Itih4, Gc, Shmt2, Mxd4, Mrps16, Erlin1, Fetub, Nit2, Cept1, Hmga2, Stat3, Orm1, Yrdc, Selenof, Tsen34,
Pck1, Ywhah, Ufl1, Itih3, Tmem38b, Serpini2, Cks1b, Herpud1, Pgap6, Fam98a, Tln2, Slc40a1, Diaph1, Sec11c, Rab5if, Selenow, Dstn, Fkbp11, Gdi2, Akr1d1, Nptxr, Ugp2, Slc4a4, Rpl18, Emc3,
Oaf, Hsd17b2, Apoe, Timm10, Rbm8a, Tmed2, Rab6a, Bri3, Pemt, Cdc42, Fmo3, Rpsa, Tram1, Smim14, Rrbp1, Lcat, Dgat2, Cops2, Ftcd, Sar1b, Zfp598, Akr1c14, Ctsl, Cyp2c11, Arf4,
Plpbp, Fth1, Sdcbp, Ctsh, Uba2, Myd88, Fahd2a, Ugt2b15, Arl8b, Aifm1, Enpp2, Kdm5b, Hacl1, Abi1, Serpina10, As3mt, Trappc13, Lman1, Haao, Pcbp1, Fndc3a, Atp5f1a, Marchf6, Selenoh, Washc3,
Serf2, Serpina3c, Dnmt1, Lyplal1, Cpt1a, LOC679725, Adora3, Fasn, Tm9sf2, Hp, Eif5, Sorbs1, Ifrd1, Icam1, Smap2, Psma6, Aldh6a1, Rnasek, Rps19, Stt3b, Tmed7, Atf3, Hibadh, Apcs, Slc37a4,
Ndufb5, Mrfap1, Vdac3, Vegfa, Bag3, Hspa5, Glod5, Ccdc126, Aldh3a2, Nrbp2, Nupr1, Lamtor2, Gsta3, Xpo1, Apoa5, C4bpb, Hnrnpm, Fbxo9, Tcp1, Pfdn5, Glul, Txnip, Ube2b, Lage3, Rpp14,
Atp2b1, Mgat2, Cr1l, Il6r, Grpel1, Slc38a4, Ptpn21, Hspa8, Cdo1, Tspan12, Chordc1, Derl1, Ncoa1, Mpnd, Alb, Snw1, Mat1a, Sephs2, Mrpl43, Kcna2, Rdh10, Slc25a10, Cp, Sds, Manf,
Pabir1, Psmc1, Gbe1, Son, Nnt, Katnbl1, Alcam, Jade1, Rai14, Cyp7a1, Tacr1, Hadh, Cyp2c6, Hnrnpk, Glyatl2, Pigr, Dnaja2, Cxxc5, Pnpla2, Dmgdh, Cfap20, Cpq, Cyp1a2, Ugdh, Yipf5,
Secisbp2l, Sec23b, Vrk3, Gne, Aadac, Popdc2, Cdv3l1, Ndufv2, Tmem11, Auh, Acsl4, Pgcka1, Sult2a1

Down-regulated or lower (312):
Abcb11, Abcb6, Abcc6, Acaa2, Acadl, Acadm, Acly, Acox1, Acox2, Acsl1, Acta2, Adam10, Adh1c, Adipor2, Agpat2, Agrn, Ahcy, Akap4, Akr1a1, Akr7a3, Alad, Ang, Angel2, Anpep, Aox1,
Apoa1, Apoa2, Apoc1, Arap1, Arf5, Arhgef19, Arl1, Tat, Atg101, Atp5mc1, Atp5mc2, Atp5pb, Atp5po, Atp6v1c1, Avpr1a, Azgp1, Baat, Bckdhb, Bmal1, Bsg, Btbd2, C18h18orf32, C1qa, C1qb, C1qc,
C9, Ca3, Calm2, Canx, Carhsp1, Cavin3, Cbs, Ccdc80, Ccl6, Cd14, Cd74, Cdc50a, Cdip1, Cdk1, Cela1, Ces1c, Chkb, Cideb, Cisd1, Cisd3, Clpx, Cmbl, Comt, Copz1, Cox5a,
Cpb2, Cpn1, Crat, Crem, Csad, Csrp1, Ctdsp1, Cth, Ctsc, Cuta, Cxcl12, Cyp2c22, Cyp2e1, Cyp2f4, Cyp3a18, Cyp3a23-3a1, Cyp4f6, Dctpp1, Dcxr, Dhrs1, Dhrs3, Dio1, Dnajc3, Dnase1l3, Dpys,
Dynlt3, Ebp, Echdc1, Eci3, Eef2, Ehhadh, Ephx1, Ephx2, Erp29, Etfb, F5, Fabp1, Fads1, Fads2, Fbp1, Fcna, Fgb, Fh, Fmo1, G0s2, G6pc1, Gamt, Gchfr, Gck, Gckr,
Gda, Gjb1, Gk, Gldc, Glmp, Gnpnat1, Grhpr, Gsap, Gsta2, Gstm1, Gstp1, Gstt3, Hao2, Hdac1, Helz2, Hmg20b, Hsd17b6, Htra1, Igfbp3, Immt, Insig2, Jpt2, Pnp, Klkb1, Lamtor1,
Lamtor4, Ldha, Ldhal1, Litaf, LOC100910973, LOC302085, LOC685548, Lrp1, Lrrc42, Lypla1, Map2k5, Masp2, Mdh2, Me1, Mgst1, Micos10, Mif, Mlycd, Mpst, Mrpl17, Mrps7, Msmo1, Msrb1, Mst1, Mtarc1,
Mtarc2, Mtx2, Mvd, Naxe, Ndufb10, Ndufb11, Ndufb8, Nipsnap1, Nit1, Notch2, Npc2, Nr1h3, Nrep, Nsdhl, Nsmaf, Ntmt1, Osgin1, Oxa1l, Papss2, Pcsk7, Pdia3, Pgam1, Pgap2, Pgk1, Phlda3,
Pitpnb, Plbd2, Plg, Pnrc1, Pon1, Ppdpf, Ppp1r3c, Prdx1, Prdx2, Proc, Prodh2, Prph, Psmb10, Psmb3, Psmb7, Psmc4, Psmd13, Psmd2, Psme1, Psmg1, Pts, Pttg1ip, Pyroxd2, Rab38, Rarres2,
Rbis, Rbp1, Retsat, Rexo2, RGD1561181, RGD1564906, RGD1565157, RGD1565889, Rnf8, Rnls, Rpl12, Rpl29, Rpl32, Rpl6, Rps10, Rps15, Rps17, Rps3a, RT1-Da, Rtcb, Samm50, Sc5d, Sdhb, Sec11a, Selenbp1,
Serp1, Serpina3m, Serpind1, Sgta, Shfl, Sigmar1, Slc10a1, Slc16a1, Slc19a2, Slc22a1, Slc22a18, Slc22a7, Slc25a20, Slc25a3, Slc39a8, Slc66a2, Slpi, Smpd1, Snx3, Sod1, Sparc, Srsf11, Srsf5, Stac3, Steap3,
Stmn1, Stmp1, Sumo3, Swi5, Tcea3, Tgm2, Thnsl2, Tle5, Tmed10, Tmem135, Tmem14c, Tmem176a, Tmem254, Tmem50a, Tmem97, Tnfsf12, Tpcn1, Tprg1l, Tpt1, Trim28, Tsc22d1, Tst, Tubb4b, Tubb5, Txndc15,
Ube2f, Ube2l6, Unc5a, Upb1, Uqcrc2, Urah, Use1, Vkorc1, Vps29, Wbp2, Zfp36l1, Znrf1
